Organism: Homo sapiens
Source: Enrichr library LINCS L1000 Chem Pert
Set type: genes differentially expressed after treatment with a drug or compound
Resource: https://clue.io/

Up-regulated or higher (39):
AAGAB, AGAP2, AKR1C1, AP3D1, ATP6V1E1, ATP8A1, AUP1, BCR, BMP3, BRD4, CCL5, CGREF1, CLEC11A, CLOCK, CRB1, CYP2A7, DENR, EGOT, EHMT1, EIF2S2, EIF3M, GRM7, ITFG2, NRF1, NUP153,
PEA15, PGAM1, PPP1R17, RAB11FIP2, REX1BD, RPS6KB1, SLC29A1, TOR1AIP1, ULK2, UTP25, ZNF839, ZNHIT1, ZPBP, ZSCAN12

Down-regulated or lower (42):
- AAK1 (AP2 associated kinase 1)
- ADCYAP1 (adenylate cyclase activating polypeptide 1)
- AGL (amylo-alpha-1,6-glucosidase and 4-alpha-glucanotransferase)
- ALMS1 (ALMS1 centrosome and basal body associated protein)
- ATP6V0C (ATPase H+ transporting V0 subunit c)
- BNIP3 (BCL2 interacting protein 3)
- CASP1 (caspase 1)
- CDC42BPA (CDC42 binding protein kinase alpha)
- CDT1 (chromatin licensing and DNA replication factor 1)
- CFH (complement factor H)
- CMAS (cytidine monophosphate N-acetylneuraminic acid synthetase)
- COLGALT2 (collagen beta(1-O)galactosyltransferase 2)
- DICER1 (dicer 1, ribonuclease III)
- DPM2 (dolichyl-phosphate mannosyltransferase subunit 2, regulatory)
- ESR1 (estrogen receptor 1)
- FASTKD5 (FASTK mitochondrial RNA regulator 5)
- GMDS (GDP-mannose 4,6-dehydratase)
- GSTK1 (glutathione S-transferase kappa 1)
- HNRNPH2 (heterogeneous nuclear ribonucleoprotein H2)
- IGHM (immunoglobulin heavy constant mu)
- IL16 (interleukin 16)
- IPO7 (importin 7)
- ITGB3BP (integrin subunit beta 3 binding protein)
- KBTBD2 (kelch repeat and BTB domain containing 2)
- LDLRAP1 (low density lipoprotein receptor adaptor protein 1)
- MAB21L1 (mab-21 like 1)
- MAP2K7 (mitogen-activated protein kinase kinase 7)
- MAP7 (microtubule associated protein 7)
- NR3C1 (nuclear receptor subfamily 3 group C member 1)
- NR4A3 (nuclear receptor subfamily 4 group A member 3)
- PHKA1 (phosphorylase kinase regulatory subunit alpha 1)
- PLEKHH3 (pleckstrin homology, MyTH4 and FERM domain containing H3)
- PSMD4 (proteasome 26S subunit ubiquitin receptor, non-ATPase 4)
- PUS7L (pseudouridine synthase 7 like)
- SLC27A3 (solute carrier family 27 member 3)
- SNX11 (sorting nexin 11)
- SOX4 (SRY-box transcription factor 4)
- STX1A (syntaxin 1A)
- TBC1D1 (TBC1 domain family member 1)
- TCF3 (transcription factor 3)
- TGFBR2 (transforming growth factor beta receptor 2)
- ZWILCH (zwilch kinetochore protein)

Set: CPC014 SKB 24H-s1266-10.0
